# CPC010 A549 6H-desoximetasone-10.0

Organism: Homo sapiens
Source: Enrichr library LINCS L1000 Chem Pert
Set type: genes differentially expressed after treatment with a drug or compound
Resource: https://clue.io/

Up-regulated or higher (92):
- ABCB9 (ATP binding cassette subfamily B member 9)
- ABCD3 (ATP binding cassette subfamily D member 3)
- ABI2 (abl interactor 2)
- ACO2 (aconitase 2)
- ADA (adenosine deaminase)
- ADAP1 (ArfGAP with dual PH domains 1)
- ADH5 (alcohol dehydrogenase 5 (class III), chi polypeptide)
- ADRA2A (adrenoceptor alpha 2A)
- ADRA2B (adrenoceptor alpha 2B)
- ANKRD34C (ankyrin repeat domain 34C)
- APBA1 (amyloid beta precursor protein binding family A member 1)
- APOBEC3A (apolipoprotein B mRNA editing enzyme catalytic subunit 3A)
- APOBEC3B (apolipoprotein B mRNA editing enzyme catalytic subunit 3B)
- ARFIP1 (ARF interacting protein 1)
- ARID5B (AT-rich interaction domain 5B)
- ARSL (arylsulfatase L)
- ASB4 (ankyrin repeat and SOCS box containing 4)
- ATOSB (atos homolog B)
- ATP6V1E1 (ATPase H+ transporting V1 subunit E1)
- ATXN10 (ataxin 10)
- AURKA (aurora kinase A)
- B9D2 (B9 domain containing 2)
- BACH1 (BTB domain and CNC homolog 1)
- BCAP29 (B cell receptor associated protein 29)
- BCL6 (BCL6 transcription repressor)
- BNIP3 (BCL2 interacting protein 3)
- BTBD2 (BTB domain containing 2)
- BTF3P11 (basic transcription factor 3 pseudogene 11)
- BUB1 (BUB1 mitotic checkpoint serine/threonine kinase)
- C11orf71 (chromosome 11 open reading frame 71)
- CASP6 (caspase 6)
- CCDC144A (coiled-coil domain containing 144A)
- CCDC59 (coiled-coil domain containing 59)
- CCL18 (C-C motif chemokine ligand 18)
- CCNB2 (cyclin B2)
- CDC14A (cell division cycle 14A)
- COPS8 (COP9 signalosome subunit 8)
- CORIN (corin, serine peptidase)
- CTRL (chymotrypsin like)
- CTSE (cathepsin E)
- CYP1A2 (cytochrome P450 family 1 subfamily A member 2)
- CYTH1 (cytohesin 1)
- DACT1 (dishevelled binding antagonist of beta catenin 1)
- DARS1 (aspartyl-tRNA synthetase 1)
- DNAJC6 (DnaJ heat shock protein family (Hsp40) member C6)
- DNASE2 (deoxyribonuclease 2, lysosomal)
- DYRK1B (dual specificity tyrosine phosphorylation regulated kinase 1B)
- EHD2 (EH domain containing 2)
- EID1 (EP300 interacting inhibitor of differentiation 1)
- ELAVL4 (ELAV like RNA binding protein 4)
- EPS15 (epidermal growth factor receptor pathway substrate 15)
- FAM182B (family with sequence similarity 182 member B)
- FRZB (frizzled related protein)
- GLP2R (glucagon like peptide 2 receptor)
- GNRHR (gonadotropin releasing hormone receptor)
- GPER1 (G protein-coupled estrogen receptor 1)
- HPCAL1 (hippocalcin like 1)
- HS3ST3A1 (heparan sulfate-glucosamine 3-sulfotransferase 3A1)
- HSPG2 (heparan sulfate proteoglycan 2)
- IDH2 (isocitrate dehydrogenase (NADP(+)) 2)
- IDS (iduronate 2-sulfatase)
- IFT81 (intraflagellar transport 81)
- IGFALS (insulin like growth factor binding protein acid labile subunit)
- IKZF1 (IKAROS family zinc finger 1)
- IL16 (interleukin 16)
- INVS (inversin)
- ITGA2 (integrin subunit alpha 2)
- ITGB4 (integrin subunit beta 4)
- KDM4C (lysine demethylase 4C)
- KIF1B (kinesin family member 1B)
- LAP3 (leucine aminopeptidase 3)
- LGI1 (leucine rich glioma inactivated 1)
- NPHP4 (nephrocystin 4)
- NPY (neuropeptide Y)
- PHC1 (polyhomeotic homolog 1)
- PRCP (prolylcarboxypeptidase)
- PTGDR (prostaglandin D2 receptor)
- RNF34 (ring finger protein 34)
- RRN3 (RNA polymerase I transcription factor RRN3)
- SHTN1 (shootin 1)
- SLC5A6 (solute carrier family 5 member 6)
- SMYD3 (SET and MYND domain containing 3)
- SORBS3 (sorbin and SH3 domain containing 3)
- SQOR (sulfide quinone oxidoreductase)
- SYNRG (synergin gamma)
- TCF12 (transcription factor 12)
- TERF2IP (TERF2 interacting protein)
- TMEM231 (transmembrane protein 231)
- TRIM13 (tripartite motif containing 13)
- TRPM3 (transient receptor potential cation channel subfamily M member 3)
- UBQLN2 (ubiquilin 2)
- ZNF451 (zinc finger protein 451)

Down-regulated or lower (73):
- GOLGA2 (golgin A2)
- ARHGAP35 (Rho GTPase activating protein 35)
- MARS1 (methionyl-tRNA synthetase 1)
- GAPDH (glyceraldehyde-3-phosphate dehydrogenase)
- ATP2A3 (ATPase sarcoplasmic/endoplasmic reticulum Ca2+ transporting 3)
- STAMBP (STAM binding protein)
- APOA1 (apolipoprotein A1)
- SYK (spleen associated tyrosine kinase)
- IGHA1 (immunoglobulin heavy constant alpha 1)
- SKIC2 (SKI2 subunit of superkiller complex)
- CRY2 (cryptochrome circadian regulator 2)
- TCF3 (transcription factor 3)
- RAC2 (Rac family small GTPase 2)
- PDS5A (PDS5 cohesin associated factor A)
- ACAP1 (ArfGAP with coiled-coil, ankyrin repeat and PH domains 1)
- NPC1 (NPC intracellular cholesterol transporter 1)
- CA5BP1 (carbonic anhydrase 5B pseudogene 1)
- PTPN13 (protein tyrosine phosphatase non-receptor type 13)
- SLC2A6 (solute carrier family 2 member 6)
- KCNJ12 (potassium inwardly rectifying channel subfamily J member 12)
- KRIT1 (KRIT1 ankyrin repeat containing)
- HTR3A (5-hydroxytryptamine receptor 3A)
- GDPD5 (glycerophosphodiester phosphodiesterase domain containing 5)
- ATP5MJ (ATP synthase membrane subunit j)
- ADGRB3 (adhesion G protein-coupled receptor B3)
- ARFRP1 (ARF related protein 1)
- BCL7A (BAF chromatin remodeling complex subunit BCL7A)
- XBP1 (X-box binding protein 1)
- UGCG (UDP-glucose ceramide glucosyltransferase)
- TCEA2 (transcription elongation factor A2)
- JPT2 (Jupiter microtubule associated homolog 2)
- IPO7 (importin 7)
- GYG2 (glycogenin 2)
- NPR2 (natriuretic peptide receptor 2)
- BTBD7 (BTB domain containing 7)
- LCOR (ligand dependent nuclear receptor corepressor)
- WASHC3 (WASH complex subunit 3)
- ATP5PO (ATP synthase peripheral stalk subunit OSCP)
- ZSCAN2 (zinc finger and SCAN domain containing 2)
- CRTC1 (CREB regulated transcription coactivator 1)
- SMC4 (structural maintenance of chromosomes 4)
- DNAJC12 (DnaJ heat shock protein family (Hsp40) member C12)
- DLGAP4 (DLG associated protein 4)
- ANKRD36BP2 (ankyrin repeat domain 36B pseudogene 2)
- MELK (maternal embryonic leucine zipper kinase)
- SH3BP5 (SH3 domain binding protein 5)
- BCLAF1 (BCL2 associated transcription factor 1)
- FDFT1 (farnesyl-diphosphate farnesyltransferase 1)
- NMT1 (N-myristoyltransferase 1)
- BAHCC1 (BAH domain and coiled-coil containing 1)
- ATP6V1C1 (ATPase H+ transporting V1 subunit C1)
- FUBP1 (far upstream element binding protein 1)
- FSD1 (fibronectin type III and SPRY domain containing 1)
- ADD3 (adducin 3)
- ZNHIT6 (zinc finger HIT-type containing 6)
- CARMIL1 (capping protein regulator and myosin 1 linker 1)
- GNL3L (G protein nucleolar 3 like)
- RGS9 (regulator of G protein signaling 9)
- AQP1 (aquaporin 1 (Colton blood group))
- GNRHR (gonadotropin releasing hormone receptor)
- PTPRF (protein tyrosine phosphatase receptor type F)
- GPRASP3 (G protein-coupled receptor associated sorting protein family member 3)
- KCNS3 (potassium voltage-gated channel modifier subfamily S member 3)
- SERPINA6 (serpin family A member 6)
- CACNA1I (calcium voltage-gated channel subunit alpha1 I)
- EDDM3B (epididymal protein 3B)
- DAZAP2 (DAZ associated protein 2)
- API5 (apoptosis inhibitor 5)
- CD7 (CD7 molecule)
- CDC14B (cell division cycle 14B)
- PPP1R14B (protein phosphatase 1 regulatory inhibitor subunit 14B)
- PRPF18 (pre-mRNA processing factor 18)
- GTF2E2 (general transcription factor IIE subunit 2)
